# EDNRB knockdown 96h HA1E

Organism: Homo sapiens
Source: Enrichr library L1000 Kinase and GPCR Perturbations
Set type: genes differentially expressed after knockdown, knockout, mutation or overexpression of the named gene
Resource: https://clue.io/

Up-regulated or higher (300):
LPL, TTLL5, TRGV5, BCL2, KHNYN, ZNF787, ZC3H7A, PPP4R3B, MYH15, TLL2, FEM1C, PCDHA10, RPL6, CDIP1, PLOD3, UNC93B1, FAM182B, ETAA1, PRIM2, SIX5, C19orf73, TMF1, RBM26, RGS7, QTRT1,
FAM53C, PRDX2, NOP14-AS1, CYP2W1, SNAI2, PCDHB13, EEF1AKMT2, DNASE2B, FAM106A, RPE65, GPR135, DRD4, MAP1LC3B, DIMT1, GABRQ, MRPS11, RNLS, SLC44A1, AKAP7, ARSD, LRPAP1, GTPBP1, THRA, MOG, KLHL1,
TSSK1B, ADAM8, PDE9A, POU2F2, IBTK, RAB3GAP1, RBBP9, FFAR3, MXD1, HES2, TRIM46, POLG, TCFL5, ZBTB1, CRIP1, KRT19P2, PPAN, NUCLEOLIN, ABO, MCFD2, RPS2P45, LINC00260, ASMT, ETV6, GRIK5,
PFKP, SOCS7, SORBS2, LPAR4, NOX5, PRKAA2, MUL1, HS3ST3B1, CUZD1, SPATA31C2, ZFP69B, KCNA10, CT62, FSCN1, SAA3P, CRACDL, SDK2, CPED1, PDCD2, HNF1A, SLC6A11, SSX5, PSG1, NPR1, AMN,
MTHFR, CCNT2, ZXDC, LHB, SNIP1, SPTLC2, KLHL35, ZBTB43, RASAL2, MFAP1, CDKN2B, OPN1SW, PCDHA5, TBC1D9, GPR25, ERP44, PPARD, MMP25, TEP1, OPA1, MBD4, HGC6.3, L3MBTL1, CATSPERB, LY6G6E,
DHX16, AFF3, FAM184A, EIF2B5, OAZ2, CEBPE, RUFY3, KLF17P1, RREB1, PLAAT1, MCF2, ATG10, SLC19A2, ZNF205, ZNF8, TRBC2, ZNF221, PCDHGA9, SHBG, IER5, MLNR, SPG11, CFAP410, HSP90AA1, TTPAL,
SLC18A3, WDR43, CIZ1, CELA2A, PCDHB6, RNPS1, EVI5, CALR, GMEB2, CRYBA4, UGT2B15, CPA1, AOC4P, DNAJA4, TSSC4, TMED7, KLHL28, PIK3R3, CSTA, FOXL1, CCNK, ALX4, PAICS, WDR25, PIWIL2,
LOC729164, GART, LOC440792, BTBD7, BRDT, ASAP1, SNX19, ZNF212, LORICRIN, PSPN, USP46, NBR2, PHAF1, NR0B1, MAGEL2, CLDN14, ODR4, MAN2A2, SETD3, TBX6, CDH22, FAM149A, XAB2, HAB1, OTOF,
TNFRSF13B, TAS2R3, FEM1B, DKFZP547G183, WRNIP1, TAF4, PRAMEF12, GADD45GIP1, NUBPL, GIPR, CST8, KLHL21, SLC9A2, FTCD, RIOK3, ZSCAN2, PSME2, SSUH2, PRKACG, S100B, GPBP1L1, POLDIP2, STRN3, H2BC11, DENND5B,
S1PR2, ZFY, MIA2, SFRP5, BRF1, KCNMA1, RP2, BCL2L10, TSPAN2, GLP1R, BRCA1, DSPP, PRKY, SCAF11, ZNF234, NR4A3, TOX3, FCER2, KCTD3, ZNF280A, TRIM24, DYRK3, DUX4L8, RABGAP1, GALR2,
INSL6, ATP8B3, POMC, TXNRD3, MBL1P, STAMBPL1, ZFTA, RPS15, ANO1, AK4, LARP7, SIL1, KCTD7, PDCD1, DLG4, MYL10, FOLR2, RARS2, ZC3H7B, KHDC4, AP5Z1, FOXO4, CPLX2, LDAF1, CSN1S1,
APOBEC3F, CDK5RAP1, RALYL, MAPK13, LFNG, IGFBP3, PATJ, NT5M, FAHD2A, MINAR1, ESPN, PEF1, STAP2, SIRT5, AFG2B, KIAA0232, AHNAK, HSD17B8, XYLB, ZNF335, POLR2J4, NME7, TARBP1, TNXB, ETV5

Down-regulated or lower (300):
ABI2, ACADVL, ACAT2, ACO2, ACOT13, ACP5, ADAM18, ADAM20, ADAMTS6, ADARB1, ADCYAP1R1, ADORA1, AGFG1, ALG12, ALLC, ANK1, ANKRD34C, APBB3, APOL5, AQP6, ARHGAP35, ARL4C, ARSB, ASB8, ASIC2,
ASPM, ATAD3A, ATG14, ATMIN, ATXN10, BCAS4, BCL9, BGN, BMP4, BMP8B, BTC, BTRC, BUB1, C14orf132, C14orf93, C1QL1, C2CD5, CA10, CACNG1, CAPN10, CASQ2, CATSPERG, CD58, CDC20, CDC25C,
CDCA8, CDK3, CDKL2, CDKN2A-AS1, CENPA, CENPE, CHRM2, CLCN5, CLEC1B, CLSTN1, CNGA1, CNNM3, CNTLN, COG2, COG4, COLQ, CPN1, CPNE7, CRH, CRTAC1, CRYBA1, CSK, CSTF2T, CTAGE11P, CTF1,
CTPS2, CUL7, CUX2, CYLC1, CYP2J2, CYP4A22, CYP7B1, DDX28, DDX3X, DGKI, DHFR, DKFZP434C153, DLEC1, DNAI4, DNAJB14, DNAJC16, DNPH1, DOLPP1, DYRK1A, DYRK1B, DZIP3, EHBP1L1, EPB41, EPB41L1, EPYC,
ERC2-IT1, ERCC6L, EXOSC4, FAM13A, FAM86B1, FAM86C1P, FASLG, FBP1, FBXO42, FGF6, FIS1, FLJ20712, FLJ21369, FLRT1, FMO6P, FOXE3, FRMD1, FZD7, GAB1, GABRG3, GCAT, GCGR, GCLM, GMNN, GNAI2,
GNG13, GNG3, GPR22, GPR63, GRIN2B, GRM5, GTF2F1, GTSE1, HAUS5, HELLS, HESX1, HIF3A, HLA-A, HOXB5, HTR1D, HTR3B, HTR6, IFNA21, IFNG, IL17A, IL7, INTS3, IST1, ITGAE, ITGB3,
ITGB5, ITSN2, JHY, KCNC1, KCNQ1DN, KEL, KIF4A, KIFC1, KIT, KLHDC3, KLHL22, KLHL25, KLHL29, KLK3, LATS1, LAX1, LENEP, LGALS13, LIM2, LOC100131825, LOC100507164, LOC730227, LOXL2, LRCH1, MAGEA8,
MAS1, MCF2L-AS1, MCM3, MCM9, MDH1, MECOM, MEP1B, MFN2, MOS, MRM3, MRPS16, MSH4, MTAP, MTFR1, MTSS2, MVP, NAP1L4, NEK1, NF1, NHLH1, NKTR, NLE1, NMRK2, NRF1, NSD3,
OR1E1, OR51E2, P2RY10, PACS2, PAOX, PATZ1, PAX3, PCDHGA11, PCDHGC3, PCNA, PDPR, PEA15, PEG10, PER1, PFKFB1, PFKFB3, PHF8, PHLDB1, PLK4, POLR3E, PPIC, PPME1, PRR16, PTP4A1, PVT1,
QTMAN, R3HCC1L, RABEP2, RBX1, RIT2, RNFT2, RPL5, RRN3P1, SBF1, SCN1B, SEMA3A, SEMA4G, SH3TC2, SLC13A4, SLC18A1, SLC22A13, SLC25A11, SLC38A1, SLC4A1, SLC5A1, SLC5A3, SMCHD1, SNAPC2, SNRNP70, SORCS3,
SOS1, SOX5, SP2, SPHK2, SPTBN4, SRPX2, SRSF7, ST8SIA2, STK11, STX4, SUCLA2, SUV39H2, SUZ12, SYN3, SYNGR1, SYNGR3, TAF6L, TAS2R4, TAS2R8, TBC1D30, TBX5, TBXAS1, TCF3, TFAM, TGM2,
TMC7, TMEM127, TMEM80, TOE1, TPSD1, TRAIP, TRIM16, TSC22D4, TTC21B, TYW2, UBA7, UBE2C, ULK4, USP13, VAMP4, VSIG10, YME1L1, YY2, ZIC3, ZMIZ1, ZNF343, ZNF692, ZNF74, ZNF747, ZSCAN26
